LJP006 BT20 3H-JW-7-24-1-10
Homo sapiens, Enrichr library LINCS L1000 Chem Pert

Set type: genes differentially expressed after treatment with a drug or compound
Resource: https://clue.io/

Up-regulated or higher (19):
TSC22D3, EGR1, KCNMA1, ADH1B, CXCL13, MMP9, EAPP, CLDN7, H2BC21, ITM2A, C7, TXNIP, VAV3, OGT, EPAS1, SERPINA1, ENPP2, IER3, ADIRF

Down-regulated or lower (13):
ANOS1, CCNB2, CDC25A, CEACAM6, CXCL1, FABP7, GALC, IFI44, LRIG1, NME4, QKI, SLC7A1, YTHDF1
